Gene set: BRD-U94846492_Quinine hemisulfate salt monohydrate_RKO_6.0_h_10.0_um
Species: Homo sapiens
Database: Harmonizome dataset LINCS L1000 CMAP Signatures of Differentially Expressed Genes for Small Molecules
Set type: small molecule perturbation
Association: gene-small molecule associations by differential expression of gene following small molecule perturbation
Measurement: gene expression by L1000 assay

Increased expression (117):
1060P11.3, ABCA1, ACKR3, ACOX2, ADAMDEC1, ADH1B, ADIRF, AKR1B10, ARID5B, BMP4, BTG2, CA2, CADM1, CALM3, CD36, CD44, CD9, CDC50B, CELF2, CEP57, CHMP4A, CILP, CKB, CLC, CLCA1,
COL11A1, COL4A6, COL8A2, COMP, CPA3, CPE, DEFA5, DEFA6, DHRS2, DKK3, EED, EFEMP1, EFHD1, ENC1, EPHB2, ERBB4, F13A1, FABP4, FBXL12, FBXO21, FCGR2C, FDX1, FGFR2, FGL2, FHL1,
FHOD3, FILIP1L, GATA6, GJA1, GLT8D2, GLUL, GPNMB, GPX2, GREM1, H2BC8, HEPH, HLA-DRA, HYAL1, IGFBP5, IGFBP7, IGHM, IL1R1, IL7R, INA, IPO13, IRF9, JCAD, JCHAIN, KCNJ2, KCTD12,
KRT19, KRT20, LRRC17, MMP12, MMP2, MPO, MTMR11, MZB1, NCF2, OPN3, ORC1, PBX1, PCDH7, PCLAF, PCP4, PDLIM3, PLN, POSTN, PRKCI, PRUNE1, PTPRO, RGCC, RGS5, ROBO1, S100A8,
SCUBE2, SEMA3C, SERPINA1, SFRP4, SLC38A1, SPARCL1, SPINK1, SULF1, TGFBI, THBS1, THBS2, TLR4, TMEM47, UGP2, VTCN1, XIST, ZFPM2

Decreased expression (76):
- AARS1 (alanyl-tRNA synthetase 1)
- ABHD2 (abhydrolase domain containing 2, acylglycerol lipase)
- ADD1 (adducin 1)
- ADGRG6 (adhesion G protein-coupled receptor G6)
- AKAP7 (A-kinase anchoring protein 7)
- AMD1 (adenosylmethionine decarboxylase 1)
- ANKRD10 (ankyrin repeat domain 10)
- ANP32B (acidic nuclear phosphoprotein 32 family member B)
- ANXA5 (annexin A5)
- ARL6IP5 (ARF like GTPase 6 interacting protein 5)
- ARMCX6 (armadillo repeat containing X-linked 6)
- ATP6V1D (ATPase H+ transporting V1 subunit D)
- B4GALT5 (beta-1,4-galactosyltransferase 5)
- CCDC86 (coiled-coil domain containing 86)
- CCND1 (cyclin D1)
- CPNE3 (copine 3)
- CXCL13 (C-X-C motif chemokine ligand 13)
- CXCL5 (C-X-C motif chemokine ligand 5)
- CXCL8 (C-X-C motif chemokine ligand 8)
- DDX3Y (DEAD-box helicase 3 Y-linked)
- EDF1 (endothelial differentiation related factor 1)
- EIF1AY (eukaryotic translation initiation factor 1A Y-linked)
- EIF4A1 (eukaryotic translation initiation factor 4A1)
- EIF5A (eukaryotic translation initiation factor 5A)
- ENDOG (endonuclease G)
- ENO1 (enolase 1)
- ETV5 (ETS variant transcription factor 5)
- FOLR1 (folate receptor alpha)
- GAK (cyclin G associated kinase)
- GGA1 (golgi associated, gamma adaptin ear containing, ARF binding protein 1)
- GOLM1 (golgi membrane protein 1)
- GOLT1B (golgi transport 1B)
- HOXC6 (homeobox C6)
- KARS1 (lysyl-tRNA synthetase 1)
- KAZN (kazrin, periplakin interacting protein)
- KDELR2 (KDEL endoplasmic reticulum protein retention receptor 2)
- KRT14 (keratin 14)
- LAPTM4B (lysosomal protein transmembrane 4 beta)
- MAFB (MAF bZIP transcription factor B)
- MED24 (mediator complex subunit 24)
- MGLL (monoglyceride lipase)
- MSX1 (msh homeobox 1)
- NAV2 (neuron navigator 2)
- NFIB (nuclear factor I B)
- NKX3-1 (NK3 homeobox 1)
- PDLIM2 (PDZ and LIM domain 2)
- PEBP1 (phosphatidylethanolamine binding protein 1)
- PI3 (peptidase inhibitor 3)
- PIK3R1 (phosphoinositide-3-kinase regulatory subunit 1)
- PLSCR3 (phospholipid scramblase 3)
- PRAME (PRAME nuclear receptor transcriptional regulator)
- PRDX4 (peroxiredoxin 4)
- PRKCZ (protein kinase C zeta)
- PROM1 (prominin 1)
- PSMB7 (proteasome 20S subunit beta 7)
- QDPR (quinoid dihydropteridine reductase)
- RETREG2 (reticulophagy regulator family member 2)
- RPL36 (ribosomal protein L36)
- RPS11 (ribosomal protein S11)
- RPS21 (ribosomal protein S21)
- RPS4Y1 (ribosomal protein S4 Y-linked 1)
- SERPINE2 (serpin family E member 2)
- SLC11A2 (solute carrier family 11 member 2)
- SLC39A14 (solute carrier family 39 member 14)
- SLC75A1 (solute carrier family 75 member 1)
- SLC7A1 (solute carrier family 7 member 1)
- SLCO1B3 (solute carrier organic anion transporter family member 1B3)
- SPINK2 (serine peptidase inhibitor Kazal type 2)
- SPINK5 (serine peptidase inhibitor Kazal type 5)
- TCN1 (transcobalamin 1)
- TFPI (tissue factor pathway inhibitor)
- TNFRSF10B (TNF receptor superfamily member 10b)
- TRIM29 (tripartite motif containing 29)
- TSPO (translocator protein)
- UBE2S (ubiquitin conjugating enzyme E2 S)
- UGCG (UDP-glucose ceramide glucosyltransferase)
